Organism: Rattus norvegicus
Source: Enrichr library Aging Perturbations from GEO
Set type: genes differentially expressed between older and younger samples
Resource: http://www.ncbi.nlm.nih.gov/geo/

Up-regulated or higher (346):
Lrp1, LOC100363838, Sdhc, Fh, Hsph1, Mif, Cop1, Hyal3, Spink1, Gstt3, Ndufs2, Chchd2, Psmb9, Ugdh, Ttr, Oplah, Sult1a1, Tmem205, Pomp, Alb, Hspd1, Gas2, Hprt1, Tuba4a, Aldh1l1,
Coxfa4, Atp6v1g1, Calm1, Bckdhb, Cyp2c11, Hbbl1, Stat3, Cth, Acox2, Serpina7, Cd81, Hao1, C1qa, Ndufa1, Arln, Hibadh, Ces1d, Fdps, Rpl4, Txn1, Rpl36al1, Fgl1, Dcxr, Psmb1, C4a,
Tfrc, Slc25a39, Atp6v0c, Akr1c1, Gsto1, Gstm2, Cyp51, Rpl37a-ps12, Bcap31, Psmb5, Rnf125, Tuba1c, Maob, Aldh1a1, Gda, Rexo2, Rps21, Rcan1, Atp6v1d, Hamp, Angptl8, Ppp1r3c, Nfe2l2, Ninj1, Cyp2b2,
Rpl10a, Cyp7a1, Spcs3, Hsp90aa1, Hp, Slc25a3, Psmd11, Ctss, Nxpe4, Glo1, Idh2, Rtp4, Rps10, Esd, Ifi27l2a, Hpx, Eif3e, Hsd17b12, Rnaset2, Ilrun, Ptgr1, LOC100361467, Ran, Prodh1, Vdac3,
LOC100912446, Pon2, Ubd, Acadvl, Tsku, Etfb, Fmo5, Sub1, Gsta4, Slpi, Cyp3a2, Skp1, Mgst3, LOC100365070, Ifi27, Hspe1, Pnrc1, Tmem37, Ybx1, Dhcr24, Ndufa2, Set, Reep6, Cd74, Aldob,
Matr3, Pdia6, Rbp1, Ndufv2, Pah, Rpl23, Hibch, Sord, C1r, Cox17, Clptm1l, Ddx5, Akr7a3, Slc17a3, Btg1, Gpnmb, S1pr1, Glrx5, RT1-Da, Fdx1, Ntan1, Gc, Cisd1, Gpx1, Fech,
Cat, Mrfap1, Cdkn1a, Rpl5, H2az1, Ppp2r2a, Krt18, Tkt, Ugt2b15, Atp5mc3, Pgam1, Xdh, Ccng1, Kyat3, Cfi, Ndufa12, HBA1, Pgrmc1, Rpn1, Ubb, Cox8a, Dao, Fkbp8, Bkgd, Rps19,
Ces2c, Acsm2, Alas1, Cyp2c22, Ndufs6, Ccs, Sar1b, Elob, Polr2l, Lcat, Pebp1, Tubb2a, Ddah1, Hebp1, Mrpl41, Lpgat1, Qdpr, Tmsb4x, Rps8, Ephx1, Fgg, Crip2, Bsg, Acadsb, Cyp2c13,
Rps16, Vxn, Gbe1, Ccl6, Apoe, Tpd52l1, Dedd, Adh1c, Dnajc19, Mgmt, Coq8a, Gstt1, Ndufs7, Pdlim1, Nudt4, Acsl5, Acly, Rps18, Rpl19, Uqcrc1, HIST1H4B, Psmb8, Glrx3, Hsp90b1, Hexa,
Fth1, Cyp2c23, Mrpl43, Akr1c3l1, Fmo3, Hbb-bt, Mgst2, Atp5mk, Cyp3a23-3a1, Cidea, Rps28, Eci3, Hsd11b1, Gsta5, Cyp2c12, C18h18orf32, Tfg, Retsat, Adi1, Tcp1, HIST1H2BH, Orm1, Paics, Tm4sf4, Ppa1,
Cald1, Suclg2, Cmpk1, Col3a1, Sh3bgrl, Cd36, Cyp27a1, Fmo1, Gnmt, Cyp2e1, H3f3b, Ndufb9, Tmed2, Galk1, Abcb1b, Uqcrq, Arf1, Msrb1, Tmem176b, Mocs2, Sult2a6, Ttc36, Aldh4a1, Acox1, Rup2,
Rpl12, Agmo, Alcam, Glrx, Calm2, Actb, Suclg1, Ca3, Akr1c12, Tbca, Idi1, Cyp2c6, Iscu, LOC100365106, Rps6, Ghitm, Cyp3a18, Zfp36l1, St6gal1, Gstm1, Cd5l, Rps7, Gdf1, Ndufc2, Nars1,
Hbb-b1, Id2, Aldh7a1, Gsta3, Entpd5, Pabpc1, Acaa2, Stra6l, Nipsnap1, Hba-a3, Mgst1, Sec61g, Fasn, Ndufab1, Hacl1, Cyp2d2, Decr2, Atp5pf, Hsp90ab1, Hspa8, Ehhadh, Polr2b, Gsta1, Ifitm1, Slc34a2,
Clec4f, Srp14, Rps27, Nipsnap3b, Sec13, Wfdc2, Afmid, Ahcy, Eef1b2, Clu, LOC100362543, Cnbp, Rack1, Lyz2, Pon3, Mat1a, Rbbp4, Echs1, C3, Etfa, Pros1

Down-regulated or lower (254):
UGT2B17, Lonp2, Afm, Rnase4, Sec24a, Klf9, Rpl27, Cyp4a1, Atf5, Gls2, Acsl1, Fabp5, Apoa5, Hpd, Fah, Spp2, Oaf, C6, Slc37a4, Rps11, Apob, Hnrnpl, Gstp3, Lamtor2, Serpina6,
Itih1, Shfl, Ggnbp2, Sult1c2a, Trak1, Slc27a2, Serpina4, Cpt1a, Cox6a1, Aldh2, Rps20, Mup4l1, Abhd14b, Saa4, Cox6c, Fga, Fn1, Selenok, Hal, Cyp3a9, Rps25, Ptges3, Rps9, Cyp2a2, Tmem150a,
Gulo, Cd302, Slc25a30, P4hb, Ctsl, Hagh, Cyp4a3, Rps3a, Rpl34, Pecr, Larp4b, Rps2, Mtarc1, Herpud1, Rps29, Serpind1, Apoc1, Slc38a4, Ass1, LOC680367, Atp5pb, Hsd17b6, Baat, C8a, Ppib,
Slc2a2, Papss2, Serpinf1, Slc10a1, mt-Co2, Sult1e1, Igf1, Angptl4, Sdc2, Tp53inp2, Inhca, Atp5mc1, Serpina3l, Rpl18a, Amacr, Fabp7, Agt, Gstk1, Hmgcs2, Elovl2, Apoa1, Rtp3, Idh1, Gjb1, Enpp2,
Trim25, F9, Slc25a13, Scp2, Tcp11l2, Hsd17b2, Apoa2, Arg1, C9, Aldh3a2, Rpl18, Fabp1, Apoc2, Sc5d, Cyp2d3, Kynu, Obp3, Paqr9, Rup2l1, Rpl29, Glud1, Xbp1, Scd, Creb3l3, Ftcd,
Sra1, Ndrg2, Ghr, Oat, Rarres1, Prkab1, Apmap, Smlr1, Fbp1, Nr1d2, Amy2a3, Bdh1, Atp5mf, Serpina3m, Got1, Cyp1a2, Mt2, Agxt, Mfsd2a, Lactb2, Slc43a1, Klkb1, Pck1, Sds, Tdo2,
Rps17, Rarres2, Cfhr1, Mt1a, Cavin3, Ccl9, Sec23a, Nt5e, C8b, Pcyt2, Slc25a25, SLCO1A2, Pcsk9, Ldha, Acsm1, Apoa4, Dusp1, Vkorc1, Comt, Phyh, Sult1c3, Rbm47, LOC259245, Fads1, LOC501038,
Cox7a2, G6pc1, Rida, Errfi1, Tfr2, Atp5f1b, Fads2, Proc, Hsd3b5, Serinc1, Gde1, Cyp4f1, Pank1, Ddt, Bhmt2, Apoc4, Abcc6, F10, C8g, Cyp2c7, Cfhr2l1, Rdh7, Cdo1, Vcp, Eef1a1l2,
Slc17a2, Cox7b, Haao, Akr1c14, Serpinf2, Azgp1, Nucleolin, Fam241b, Onecut2, Nadk2, Dhrs7, mt-Cytb, Serping1, Plg, Uqcrh, Hsd17b13, Kdelr2, Vtn, Cers2, Ugp2, Uba52, Pgpep1, Rps5, Slc19a2, Lipc,
Vapa, Cyp8b1, A1I3, Fetub, Nnmt, Csrp1, Grhpr, Inmt, Clk1, F12, mt-Co1, Gramd1c, Hao2, Stard10, Serpina1, Amy1, mt-Nd2, Cyb5r3, Onecut1, Sod1, Gstz1, Pzp2, Hdlbp, Tmem41b, F2,
Rpl28, Hrg, Aldh1l2, mt-Nd3

Gene list: Rat liver 6 months vs 11 months GSE11097 aging:196
Study: GSE11097
